# Transcriptome-Wide Post-Transcriptional Membrane Depolarisation GSE155727 1

Organism: Homo sapiens
Source: Enrichr library RNAseq Automatic GEO Signatures Human
Set type: genes differentially expressed between conditions of a GEO RNA-seq study

Up-regulated or higher (250):
AC006042.8, AC008522.1, ACOT2, ADAMTS1, AEN, ALPL, AMFR, AMIGO2, AMOTL2, ANAPC15, APLP2, APOM, ARL4C, ARSJ, ATF4, ATF5, ATG101, ATG13, ATXN7L2, BAIAP2, BCL2L1, BCL7B, BTG1, BTG3, BYSL,
C19orf48P, C1orf115, C3orf52, CABLES1, CALR, CCDC80, CCN1, CCN2, CCNB1IP1, CCNE1, CD247, CDCA4, CDCA5, CDK9, CENPBD2P, CHAF1A, CHAF1B, CIART, CITED2, COPRS, CSNK1E, CSRNP1, CTPS1, DACT1, DAZAP2,
DBH, DDIT4L, DHCR24, DHCR7, DLK1, DLX5, DUS3L, DUSP12, DUSP14, DUSP5, E2F1, EBP, EGR2, EIF1, EIF4A1, ELF4, EVA1A, F8A1, FABP5, FAM32A, FEN1, FGF5, FGFR1, FOXD1, FOXM1,
FZD8, GADD45A, GADD45G, GATAD2A, GINS2, GNAS, GPRIN1, GSG1L, GTF3C2, H1-0, H1-2, H2AZ1, H2BC21, H3-3B, HBEGF, HMGB2, HMOX1, HNRNPAB, HNRNPL, HYAL2, ID2, IDH2, ILF2, IP6K2, JUND,
KCNF1, KLF11, KLF6, LAMP5, LAPTM4B, LATS2, LBH, LMNA, LMO4, LSM12, MAGEA12, MAGEA2, MAPKAPK2, MARCKSL1, MB21D2, MCL1, MCM2, MCM5, MCM7, MCRS1, MEST, METTL1, MMP2, MMP24OS, MRPL48,
MRPL54, MRTO4, MSC, MT-CO3, MT-CYB, MUC1, MYBL2, MYC, NCS1, NFIL3, NR4A1, NRBP1, NRIP3, NSDHL, NUAK1, ODC1, PABPC4, PAPLN, PARL, PCCB, PCNA, PDXP, PEA15, PEF1, PET117,
PHC2, PIM1, PIP4P1, PLBD1, PLEKHO1, PLPP1, PMEL, PMF1, PPP1R15A, PRKCD, PRPS1, PRSS3, PSAT1, PTBP1, PTGER2, PTHLH, PTRHD1, PTX3, PUF60, PXDC1, RAB11FIP5, RAE1, RAP2B, RCL1, RELB,
RHBDD2, RHEB, RIPK2, RNF19B, RNF25, RP11-61N20.3, RRM2, RRP1, S100A13, SARS2, SCAMP2, SCARA3, SDC1, SEC61A1, SEMA7A, SENP3-EIF4A1, SERPINB8, SERTAD1, SF3B2, SFRP1, SIX2, SLC1A5, SLC2A1, SLC6A11, SLC7A5,
SMARCB1, SMOX, SNX11, SPATA2L, SPATS2L, SPRY2, SRXN1, SSU72, STOM, SUMO3, SYNGR4, SZRD1, TAGLN2, TEN1, TFPI2, TGFBR2, THOC5, TK1, TMEM158, TMEM201, TNFRSF12A, TPBG, TPBGL, TRAF4, TRIB3,
TSC22D1, TSKU, TSPAN14, TUBA1B, TUBB, TUBB4B, TWIST1, TXNIP, TYMS, TZMP1, UBALD2, UBASH3B, UBC, UCP2, UHRF1, VSTM2L, WIPF3, YJU2, ZBED10P, ZC3H12A, ZDHHC18, ZHX1-C8orf76, ZNF521, ZNF804A, ZYX

Down-regulated or lower (250):
ERI1, YEATS2, UNC79, ITPRIPL2, CFAP91, ZNF491, VPS53, KDM1B, NOTCH2, SYNRG, TAS2R4, CARD8, RASA4, SLC30A4, RP11-309L24.4, SCAI, SCGB3A2, AFG1L, JAKMIP3, DICER1, OSGEPL1, BCL2L11, ZSCAN23, CACNB4, SH3PXD2A,
RAB3C, HERC4, PPP1R10, TNFSF4, ATG4C, ATE1OSP, MEIS1, DUSP19, FCF1P2, DPY19L2P1, C4orf50, RNGTT, GSTCD, ANKFY1, SZT2, NIPAL1, RNF213, XPO1, BCORL1, ZKSCAN8P1, VPS13D, NOTCH2NLA, SUDS3, ZNF536, FMN2,
CCDC93, UNC13A, CCDC127, FMNL2, FOXO3, ZNF135, TFAMP1, MUC20, CYP4V2, MAP7, MYOZ3, CICP16, PVRIG, GCSAML, RASA4CP, PRICKLE1, ANKS1A, PFN1P2, DZANK1, AGO3, NEK7, SEC22A, GDPD1, IFT70B, HEMK2,
AGAP5, DZIP3, C15orf62, ZIC4, PEX11A, IL17RB, PTCH1, CYTH3, AGAP4, DNM1P47, AC011043.1, MINDY2, HOXD4, ZSCAN30, RP1-283E3.4, ZNF846, GTF2I, SRRM4, DKK2, TIA1, MAFB, BKGD, PAK3, IPO8, SBSPON,
FAN1, LYST, MAP1A, TTC9, ZBED5, NPEPPS, GRM3, NR2C1, EIF4A2, SPG11, CLDN18, ERCC4, FAM120B, C2CD5, TRMT1L, SPRY4, TMEM215, AMD1P3, ERI2, SGMS1, CREBL2, CICP27, DISP1, ZNF610, STON1,
ZFHX2, ZMYND8, RAPGEF4, TSLP, SGSM1, C3orf62, TXK, DUXAP9, SPOP, PMS1, STAG3, EP400, ADD3, SPATA17, MED14, DNASE1, WDR27, HTR2B, AC024560.3, SLC8A3, DNAH10OS, ANKEF1, SLC40A1, NHSL2, POLR1HASP,
USP33, ARMC9, RPE, MAP3K9, RSRP1, PKD1L1, MTCO1P1, ZNF285BP, GDF11, SLC10A7, KIF27, NME6, SRBD1, DNAI4, SMYD4, AC074141.3, STXBP4, FAM120A, SLC38A9, ATPSCKMT, PFN1P6, METTL15, RP11-496H1.1, SLC13A4, IFT70A,
TTLL11, ZFP2, TSPYL3, ASAP2, RPL23AP7, ZNF585B, FAM168A, ATXN7L1, TRMT13, THAP2, GIT2, RALGAPA2, NOL4, KIFAP3, FRA10AC1, CTR9, TMEM169, PXK, CROCCP3, PDE11A, PPP1R12B, ZSWIM5, IGDCC3, AGGF1P2, AL354822.1,
VPS50, CEPT1, MCF2L2, ABCG1, CH17-472G23.4, FOXD4L5, CTD-2311M21.2, AGPAT4, HEATR5B, RP11-486O13.5, ABCA1, ZNF702P, CCDC125, NUP43, SLMAP, ZFP90, ALDH3A2, ZNF793, TBCK, RBL2, SAP30L, SLX4IP, CEP41, GON4L, ZNF425,
RP11-474D14.2, TCEANC2, C15orf40, FASTKD1, OSBPL10, PDE4DIP, SEPTIN14P19, RP11-167N24.3, IMPG2, NEB, B4GALNT2, PAK5, FERRY3, SUGP2, TDH, EHHADH, PAQR8, ALG6, KIAA0586, RP11-722G7.1, SRGAP2, HELB, ZNF763, TRERF1, APAF1

Study: GSE155727
